Gene list: ISG15
Organism: Homo sapiens
Source: Harmonizome dataset LINCS L1000 CMAP CRISPR Knockout Consensus Signatures
Set type: gene perturbation
Association: gene-gene associations by differential expression of gene A following perturbation of gene B
Measurement: gene expression by L1000 assay
ISG15 ubiquitin-like modifier. The protein encoded by this gene is a ubiquitin-like protein that is conjugated to intracellular target proteins upon activation by interferon-alpha and interferon-beta. Several functions have been ascribed to the encoded protein, including chemotactic activity towards neutrophils, direction of ligated target proteins to intermediate filaments, cell-to-cell signaling, and antiviral activity during viral infections. While conjugates of this protein have been found to be noncovalently attached to intermediate filaments, this protein is sometimes secreted. [provided by RefSeq, Dec 2012] (NCBI Entrez Gene Database, 9636)
Link: https://ncbi.nlm.nih.gov/gene/9636

Increased expression (250):
SSBP2, NELL2, ACAT2, NFATC3, SFTPA2, ENO2, PAK1, RAB25, RAD23B, PRKCB, RPS4Y1, KIF20A, SRC, IL2RG, SFTPC, CD2, SFTPB, LTB, DLGAP5, CDCA4, CYP1B1, ALCAM, GLOD4, PRKCA, SPRED2,
SORBS2, CIT, PCP4, ITGAE, BIRC5, POLE2, AKAP7, CRLF1, CEP15, CD3D, LSM5, COG7, SLC5A6, WIF1, SV2A, FASN, CCNA2, CHKB, CCNB2, SSBP3, RAPSN, BCL11A, NUSAP1, NCAPD3, SDC2,
PGAM1, BCLAF1, ENO1, LIG1, LMNB2, LMO3, CDC45, HGSNAT, ALDH7A1, PCGF2, BCL11B, KIF11, AMD1, BCL7B, SUZ12, AUTS2, GINS2, TNFAIP8, STEAP1, LGALS2, ALDH1A2, MCOLN1, CD3E, PCSK1N, RANBP1,
RBMX, LMNB1, CDC42EP3, CCNF, PACSIN3, TRAF4, LYZ, GALNT11, EPCAM, ID4, HOXC10, KIF15, MAOA, SCGB1A1, CPVL, CD1E, NME4, LBR, RRM1, PDIA3, TRMT5, ARFGAP3, AARS1, SREBF2, HOXC6,
UNC13B, SLC37A4, RACGAP1, HNRNPA0, GRK6, GSTT1, INSIG1, DEK, SLC2A4RG, CENPF, ELOVL6, ACACA, RUBCNL, GNAQ, BPIFA1, PIK3R1, MOXD1, GABBR1, RPRD2, VWA1, IRX5, HADHA, TTLL1, FLRT3, TOP2A,
PPP3CB, SELL, RERE, CD1B, ALDOC, NTS, DHCR7, LPXN, RPS6KA2, THYN1, CBX5, EPN2, OSBPL8, SALL2, SVIL, CD1A, ZDHHC4, DCK, IMPA2, NPM3, NREP, NQO1, OCRL, NOTCH3, TLK1,
BARD1, LRRN3, CABIN1, THAP12, HMGCR, SEPTIN9, TRAPPC3, ACP6, WNT5B, MAP3K5, ANP32A, CETN2, GDI2, MMP12, ALDH2, FGFR3, RNASE6, HS2ST1, CEP55, NUDT1, CD200, BSPRY, KMO, CPB1, HAUS4,
TSPYL5, TNC, SMARCD1, OIP5, PIMREG, GSTA4, WWOX, CUL4B, IQCE, ADK, SIRT3, DLST, NDRG3, SCAMP1, GNPTAB, UNC119B, KIFC1, HMGB2, SHTN1, CCNB1, SSX2IP, TAF15, ADRA2A, CCNB1IP1, CDC42EP4,
CLNS1A, ZNF266, ALDH3A2, SPC25, TCF7, GPR183, H2AX, HS3ST1, FOXM1, CD1C, DHFR, MAPK1, CA9, NUCKS1, APPL1, DCXR, FCMR, ESRP2, CSE1L, FKBP10, TMC5, PRUNE1, POLDIP3, FANCL, KIF1B,
ENC1, CEMIP, GRAMD4, PFKL, LTA4H, TRPM4, DHCR24, NIPSNAP2, CDK1, CBR3, CAND1, PRUNE2, FLOT2, TYRO3, CNPY3, SEC23A, B4GALT6, PKP4, CYFIP2, HMGN2, RETREG1, NPAT, CES1, ATXN10, CXCR4

Decreased expression (249):
FABP4, IFI27, HSPA1A, DNAJA3, ADIRF, IFI6, CLU, CX3CR1, PDGFD, LRRC17, C3, KRT23, ASS1, CA2, ABCA8, ISG15, IFI44L, TNFSF10, H2BC5, SCGB2A1, SLC30A1, IFIT3, MFAP5, NEAT1, HMOX1,
SLPI, RTN2, H2AC6, WDR7, PDGFRL, LMO2, MT1X, MMP1, TRIM22, CDKN1A, HSD17B2, ASPN, DCN, FTH1, ACKR3, SNAI2, PLAAT3, EEF1A2, TNS3, CEBPB, TNNT1, SPINK1, MT1E, AMIGO2, SERPINB5,
RND3, GADD45A, KLF5, NNMT, MIR22HG, CXCL14, AREG, EIF2S3, CD163, RSAD2, IGF2BP3, H1-2, DHRS2, SLC20A1, CXCL10, L1CAM, KRT14, F2RL1, MAGEA3, HSPB8, SGK1, SFRP1, RGS5, AQP1, MVP,
LXN, PLA2G2A, EGR1, NRCAM, CD93, CHAC1, FN1, MYBPC1, GJA1, PSCA, CFD, SGCE, RHOBTB3, CST1, SLC39A14, PFKFB3, LUM, NUAK1, GPX1, FHL2, IFIT1, BTG2, FNDC3B, TNFRSF10B, KLHL41,
C1S, TAGLN, S100A8, MS4A4A, PLK2, AKR1B1, SLC38A1, CILP, KRT17, STC2, PLAU, PRSS23, CFB, LIMS1, PARP12, TAC1, PCK1, ID3, MECOM, GREM1, CRYAB, MXRA5, H2BC12, SLC26A3, MT1G,
COL3A1, TM4SF1, RFTN1, SPARCL1, HSPB1, ECM2, ZNF91, VSIG4, TMEM176B, MOSPD1, SLC2A5, FKBP11, MITF, DUSP7, MT1H, VPS4B, RUNX1T1, RAB9A, ZCCHC2, MAP3K7CL, EGR3, TNNC1, F13A1, STOM, THBS2,
E2F2, TCIM, CCL8, EHD3, SERPINB2, SAMSN1, ALDH1A1, LEPROT, COL5A2, CD36, ADIPOQ, CFH, TAP1, EGFL6, SRPX, IRF7, CD14, FSTL1, TNFAIP6, S100A9, CLIC5, S100A2, COL15A1, CPM, INHBB,
MET, MYOT, CAV1, FMO1, INHBE, TIMM22, MYC, HSPA2, RRAD, TCN1, CCL2, CYB5R1, RGS13, SOD2, ZFHX4, PALMD, OLFML2A, RGS16, EPB41L3, MT1HL1, PMAIP1, PROCR, CRK, CD55, IL6,
CCNG2, SFRP4, MTUS1, IFITM1, MYOZ2, GULP1, SLC31A2, DUSP6, CTSL, MB, CYP2J2, MYL2, FABP5, ELOB, IL18, ASPA, TPBG, MYOF, CP, MXI1, CXCL8, RET, CXCL5, ADAMTS5, FOXO1,
GAS1, IER5, SPP1, TFPI, PPL, ZBED2, CRCT1, POLDIP2, CHST15, LOXL2, PITX3, PPIF, MAP1LC3B, IL1RN, IL32, MX1, HBP1, PIEZO2, TLE1, SLN, PLTP, RAPGEF2, RBM34, LGI1
